Organism: Homo sapiens
Source: Enrichr library LINCS L1000 Chem Pert
Set type: genes differentially expressed after treatment with a drug or compound
Resource: https://clue.io/

Up-regulated or higher (32):
EDN1, S100A14, AZGP1, CDKN1A, SOX9, GDF15, ENC1, CEACAM6, LHX2, MYO6, WNK1, RPS27L, AMIGO2, GREM1, ZBTB18, NETO2, WDTC1, GSTA1, MYC, ACTA2, PALLD, PDGFC, GATA3, PLK2, FGF13,
TMEM97, ID4, CXCL12, PDLIM5, TP53, KRT6B, TFF1

Down-regulated or lower (50):
SRSF7, NRN1, KLF4, CLIC5, HMOX1, PRAME, RGCC, TKT, CXCL8, FABP5, PHGDH, SCD, PAX8, PLA2G2A, MUC16, IDO1, IGF2BP3, FGFR2, ZW10, NID2, CREB1, GPX3, ADA, TPD52, PGM1,
PSAT1, C3, PDIA6, MUC4, LOC100505650, PCOLCE2, PLOD2, BNIP3, AOC1, GPI, XIST, DMTF1, SPAG4, PGK1, SLC26A2, LCN2, HK2, RRP12, NEFH, PLAT, DDIT4, LRIG1, SPON1, PLTP, STK17B

Gene list: LJP007 HA1E 24H-everolimus-0.12
